Organism: Homo sapiens
Source: Enrichr library LINCS L1000 Chem Pert
Set type: genes differentially expressed after treatment with a drug or compound
Resource: https://clue.io/

Up-regulated or higher (83):
ADAM10, ADCY2, ADH5, ADM, ADSL, AKAP13, AKTIP, ALDH18A1, ANKMY1, ANXA2P1, ANXA2P2, ARHGAP11A, ASRGL1, ATAD2, ATG3, ATP11B, ATP2A3, C11ORF48, C2CD5, C5, CACNA1I, CACNB1, CASP1, CBLL1, CCL25,
CD40, CDC14A, CDC42BPA, CDH3, CDHR1, CENPN, CLOCK, COL8A2, CPNE6, CREB1, CREBBP, CRYGC, CTNS, CYP2J2, CYP2W1, DICER1, DKFZP434A062, DKK3, DNAH9, DNAJC6, DNASE2, DNPH1, DRD2, ELL, ENTREP3,
ERLIN1, FBXO9, FRZB, GRID2, GYS1, H2BC8, H4C4, HDC, HES1, IGFBP1, IL17RC, JUN, KNG1, KNOP1, LGALS4, MAIP1, PCDH7, POLD4, PPP2R5D, PRR5, PTGDR, PTK2B, PTPRC, RRN3, RRP8,
SMC1A, SNCA, SNHG20, SSBP2, STX1A, TNFRSF11B, XPNPEP2, ZNF132

Down-regulated or lower (50):
AASS ADRA1A ADSS2 ARHGAP28 ASXL2 ATOX1 ATP6V0A1 ATRAID ATRX AURKA BATF BCL2L1 BEND5 BHMT2 BMP3 BUB1 CAPZA2 CCHCR1 CD86 CDK2 CHRNG CIZ1 CR2 CREB3L1 CRYZ
DCAF8 DIPK2B DNAJC22 DNAJC9 DSG2 GATA3 IKBKB IKBKE IL16 KRT10 LAMB4 NRF1 OPRM1 PLEKHH3 POLR1HASP PPP1R7 SLC26A1 TMT1A XPNPEP1 ZNF839 ZNF84 ZNRF4 ZP2 ZPBP ZYX

Set: CPC007 HT29 24H-ncgc00181920-01-10.0
